# SA-441181

Organism: Homo sapiens
Source: Harmonizome dataset LINCS L1000 CMAP Chemical Perturbation Consensus Signatures
Set type: small molecule perturbation
Association: gene-small molecule associations by differential expression of gene following small molecule perturbation
Measurement: gene expression by L1000 assay

Decreased expression (1):
ICAM1
